Organism: Homo sapiens
Source: Enrichr library L1000 Kinase and GPCR Perturbations
Set type: genes differentially expressed after knockdown, knockout, mutation or overexpression of the named gene
Resource: https://clue.io/

Up-regulated or higher (300):
AAMP, ABCB7, ABCB8, ABCC5, ABHD8, ABLIM1, ACAP1, ACOX3, ACTR10, ADAM22, ADAM8, AGAP1, AHSA1, AKAP13, ANGPTL7, ANKRD7, AP1AR, ARHGAP19, ATF6, ATP10A, ATXN7L1, AUH, BCCIP, BNIP2, BPNT2,
BRD8, BZW2, CASP3, CBX4, CCIN, CCL20, CCL22, CCNI, CCS, CCT8L2, CD164, CDADC1, CDON, CDX2, CEMP1, CHKA, CLDN14, CLN6, CNDP2, CPEB3, CPLX2, CRADD, CRISP1, CTNNA1, CYP2W1,
DCHS1, DDX21, DDX4, DDX42, DDX49, DDX51, DEFA5, DHPS, DLGAP1, DMRT1, DNAAF1, DNAJB2, DOCK5, DOP1A, DYM, DYRK1B, ECT2, EIF5B, ENY2, ESPN, EXTL3, FAHD2A, FAM120C, FAM168B, FAM182B,
FARS2, FASN, FBXL4, FBXL5, FCGR3B, FER, FKBP14, FN3KRP, FNDC8, FOLH1B, FOSL2, FOXC2, FOXD2, FRAT2, FRMD1, FRYL, GAA, GAPDHS, GATB, GDF11, GEMIN2, GEMIN7, GFRA2, GPR135, GRK4,
GTF2A1, H1-6, H4C13, HBEGF, HBS1L, HCN4, HERC1, HERC3, HEY2, HIF3A, HSPA9, HSPBP1, IER3IP1, IFRD1, IL10, INSL6, ITPKC, ITSN1, JMJD7, KCNB2, KCNJ12, KIF23, KIF25-AS1, KIR2DL2, KNL1,
KRT19P2, KRT83, KSR1, LAMP2, LARP7, LFNG, LINC01711, LOC100134713, LOC339290, LOX, LRFN4, LRP12, LYST, MAP4K1, MATN4, MBNL2, MECOM, MED13L, METTL1, MFN1, MIA3, MKI67, MKRN3, MLLT10, MRPL58,
MSH6, MTHFD2L, MTX2, MUC7, MYG1, MYO7B, MYO9A, MZT2B, NAPG, NASP, NAXD, NBR2, NCLN, NCOR2, NDN, NDUFB7, NDUFS8, NENF, NEU2, NGB, NOL7, NOX3, NPBWR2, NPVF, NUCLEOLIN,
NUP188, NXPH4, OR2C1, PAM16, PAN2, PDCD1, PDCD6, PDE6G, PES1, PHF14, PIN1P1, PIP5K1A, PIWIL2, PLCB1, PMFBP1, POFUT2, POLR2A, POSTN, POU2F3, POU6F1, PPAN, PPP1R13L, PPP4R4, PRKCH, PRM2,
PRPSAP1, PSD4, PYY, R3HCC1L, RAB4A, RAB6A, RASAL2, RBMX2, REG3A, RFC1, RHEB, RMI1, RNF126P1, RPL39, RPLP2, RPP38, RPS12, RPS3A, RREB1, S1PR2, SAP30L, SCAPER, SCGB1D1, SEMA6C, SEPTIN6,
SERTAD2, SETD4, SH3BP2, SIPA1, SIRT3, SIRT7, SLC16A10, SLC26A1, SLC5A6, SLC6A11, SLCO5A1, SMAD4, SMARCA4, SMARCD1, SMG5, SMOX, SNAPC3, SND1, SOCS7, SOS2, SOX15, SOX5, SPATA31C2, SPATA6, SPEF1,
SPIDR, SPTAN1, SPTSSA, SSTR5, STAM2, STK3, SULT1B1, SYNM, TAT, TBC1D12, TBCD, TF, THRAP3, TK2, TLE6, TMA16, TNXB, TPRA1, TRMT11, TRPV4, TSN, TSPAN2, TTLL5, TULP2, TULP4,
TYW2, UCP1, UFSP2, UGGT1, UNC50, USP34, VPS13A, WASL, WDR43, WWC1, ZBTB22, ZBTB25, ZBTB5, ZBTB7B, ZCCHC14, ZDHHC17, ZDHHC18, ZNF174, ZNF200, ZNF205, ZNF267, ZNF287, ZNF518A, ZNF550, ZNF835

Down-regulated or lower (300):
ABCD4, ACTL7B, ADAM12, ADAM19, ADAM3A, ADAMTS8, ADCY10, ADCY6, ADGRE3, AGRN, AHCYL1, ALG12, ALKBH4, AMIGO2, AMZ2, ANKRD55, AOC2, AOC3, AQP1, ARHGEF16, ARHGEF9, ASB4, ASIC4, ATF7IP2, ATOSB,
ATP2B3, ATP6AP2, ATP6V0A1, ATXN3L, AVPR1A, AZGP1P1, BCAN, BRD7P3, BTBD7, BTD, BTN2A3P, CABP5, CACNA1S, CAPN5, CASP6, CCDC186, CCDC82, CCHCR1, CCNB1, CCND3, CCR2, CCRL2, CD101, CD24, CD244,
CDK3, CDK5R1, CER1, CHD9, CHRM2, CLCA4, CLSTN1, CNGB3, CST1, CTAGE1, CTSD, CYLC1, CYP2E1, CYP2U1, CYSLTR1, CYSLTR2, DAAM2, DCAF11, DCLK2, DES, DHTKD1, DMC1, DNAH2, DNAJA3, DNAJB12,
DOC2B, DRD3, DUSP13B, EDA2R, EDEM1, EHBP1L1, EPN3, EXO5, EXOG, EXOSC1, F11R, F2, FABP2, FAM186A, FARSA, FBXO28, FCGR1A, FEZF2, FILIP1L, FRAS1, FXN, GARNL3, GATAD1, GFM1, GFOD2,
GNA14, GNAS, GNLY, GP6, GPR65, GPRIN2, GRIP1, GRK2, GRM6, GRTP1, GSN-AS1, GTF3C2, GYG1, HCFC1R1, HCRTR2, HDGFL3, HESX1, HLA-B, HNRNPUL2, HOXC13, HOXD11, HPCAL1, HPGD, HPGDS, HRH4,
HTR1D, HTR1E, HYDIN, ICAM1, IFNA6, IL26, IL2RA, IL5RA, IMPG1, INHBC, INTS14, IRS2, JAK3, JPT2, KANK1, KANK3, KCNIP2, KCNJ14, KIAA0509, KIAA1654, KIR3DL1, KLHL20, KRT24, KRT37, KRTAP5-9,
LAMB4, LBH, LGALS13, LINC00312, LINC01963, LOC100506935, LOC282997, LOC440792, LOC51145, LPAL2, LPCAT4, LRRC47, LY6G6E, MAGEB4, MAGEC3, MAP7, MATN3, MED20, METTL25B, METTL8, MGAT3, MISP, MITF, MRPS11, MSH4,
MSX2, MTMR7, MYH15, MYL2, NABP1, NACA2, NAG18, NHERF4, NIN, NR1H2, NR2F1, NRAP, NSUN7, OLFML2A, ONECUT1, OPRD1, OR10H3, OR1A1, OR2B2, OR2H2, OR5I1, PARP1, PAX7, PBOV1, PCBP2,
PDGFRB, PDK2, PDS5B, PHACTR2, PHC1, PHF1, PHF24, PIK3CB, PIP5K1B, PKD1L1-AS1, PLCB2, PLOD3, POU4F2, PPIAL4A, PPP1R3A, PPP2R5C, PRPH2, PTPN1, PTTG2, PZP, RAB3B, RAB3GAP2, RABIF, RAI2, RASL11B,
RBM8A, RBMY2FP, RFPL3, RNPEPL1, RPL8, RRAD, RS1, RXRB, SAMD9, SCGB2A1, SCN10A, SCN1B, SCN4A, SDHC, SENP7, SGCA, SHANK2, SKP2, SLC39A2, SLC43A1, SLC7A10, SMG7-AS1, SORBS1, SP3P, SPAM1,
SPTA1, STIM1, SUPT4H1, TAAR5, TAF6, TAS2R7, TCF25, TEX261, TGFB1, TGFBRAP1, THEM6, TMEM14B, TMPRSS2, TMPRSS4, TRIM14, TRO, TRPC7, TSBP1, TSNAXIP1, TSPOAP1, TTC22, TTLL3, UBE2A, UBE3B, USP49,
VAC14, VCL, VEZT, WNK1, WRNIP1, YBX3, YIPF1, YWHAQ, ZBTB7A, ZDHHC8BP, ZNF132, ZNF154, ZNF3, ZNF358, ZNF391, ZNF407, ZNF43, ZNF440, ZNF613, ZNF668, ZNF671, ZNF749, ZNF750, ZNF81, ZSWIM8

Set: GPR179 knockdown 96h HA1E
